# CACNA1D knockdown 96h A375

Organism: Homo sapiens
Source: Enrichr library L1000 Kinase and GPCR Perturbations
Set type: genes differentially expressed after knockdown, knockout, mutation or overexpression of the named gene
Resource: https://clue.io/

Up-regulated or higher (300):
AANAT, ABL2, ACAP2, ACKR2, ACTL7A, ADARB2, ADAT1, ADRB3, AFDN, AGRP, AIRIM, AKAP8L, ALAS1, AMACR, ANKH, APC, APEX1, ARHGAP32, ARHGEF15, ARHGEF40, ARSJ, ASB1, ASIC2, ASIC3, ASRGL1,
ATP1B4, ATP2B4, BAP1, BRD1, BRD9, C2CD3, C9ORF38, CALCR, CAMK1, CAMSAP1, CARD9, CCDC22, CCDC93, CCL27, CCR4, CCT8L2, CCZ1B, CDH22, CDH5, CEACAM8, CELSR1, CEP104, CES3, CFAP46, CFAP69,
CHD4, CHEK1, CHIT1, CHRM2, CHRNB3, CNOT2, CNTNAP3B, COLGALT2, COQ4, CREB3L1, CREBBP, CSF1, CSNK1A1, CSNK1E, CTIF, CUEDC2, CYB5R1, DBF4B, DBT, DCAF1, DCAF13, DCAF15, DCP1A, DDX11, DDX3X,
DDX3Y, DEF8, DIS3, DKK2, DLGAP4, DMPK, DNAI1, DNMT3A, DOCK3, DRICH1, EFCAB14, EIF1, EMX1, EPN2, ERC1, ESPN, ETV3, EVPL, FAM13B, FAM204A, FAT1, FBXL8, FCAR, FGD1, FLJ20712,
FOXD3, FOXE3, FZD10, G6PC2, GAS8-AS1, GEMIN7, GNAI1, GNAT2, GNRH1, GPR161, GPR68, GRIA3, GRIK1, GRIN1, GRIN2A, GRIN2B, H1-5, H3-4, H3C6, H4C7, HCN4, HEATR1, HERC4, HES2, HEYL,
HMBOX1, HOXD9, IBA57, IFT140, IFT22, IGF2R, IL24, IL2RA, ISCA1, ISYNA1, ITGA2, KCNC1, KCNJ14, KCNN1, KDSR, KLK13, KMT2D, KRT12, KRT31, KRT33B, L3MBTL1, LAMA3, LAMB3, LASP1, LCOR,
LOC100130741, LOC100134713, LOC100506571, LOC441204, LOC646934, LPP, LPXN, LRIG2, LRRK1, LRTM1, LZTR1, MANEA, MAP2K5, MCM3AP, MECP2, MED18, MEGF8, MGAT5, MIP, MMP27, MOS, MOSPD1, MSH4, MYH3, MYL4,
MYL5, NABP1, NCLN, NDUFB8, NECTIN3, NF1, NFATC4, NLGN4Y, NOL10, NR5A1, NRDE2, NSUN7, OBP2A, OBSCN, OGT, OR2C1, PAK5, PAOX, PASK, PAX2, PCDHGA3, PDCD1LG2, PDE1B, PDE5A, PDPK1,
PELP1, PGK2, PHKA2, PIERCE1, PIK3C3, PLCB3, PMFBP1, PML, POGZ, POLH, POLRMT, PPFIBP1, PPP1R37, PPP4R4, PQBP1, PRKCQ, PROP1, PSG11, PTCH2, PTGS2, PTPN9, PVT1, RAB40A, RAD1, RAD52,
RAP1GAP, RBMXL2, RBPJL, RECQL, REST, RFX1, RGS12, RGS17, RGSL1, RNF40, RPL35A, RPL6, RPL7, RPLP2, RPS17, RPS6KA2, RUNX1, SARDH, SCGB1D1, SERINC1, SETMAR, SGCA, SH2D3C, SHC3, SIAH1,
SIK2, SIM1, SLC25A24, SLC28A3, SLC8A1, SLC9A7, SMG6, SMO, SNAP25, SNAPC3, SPATS2L, SPIN2A, SPRY4, SSX5, SYK, TANC2, TBL1Y, THRA, TIPRL, TMEM143, TMEM53, TNXB, TRAPPC12, TRHR, TRPM8,
TTYH1, USP34, UTY, VENTX, WIF1, WRNIP1, WSCD2, YARS2, YIPF3, YPEL1, YWHAH-AS1, ZBTB35, ZFP36, ZFR2, ZMYM6, ZNF287, ZNF395, ZNF460, ZNF484, ZNF669, ZNF768, ZNF771, ZNF79, ZSCAN2, ZSCAN32

Down-regulated or lower (300):
CDH8, NECAB2, PRR7, SERPINA10, EGFL7, POU3F1, FKBP11, ZNRD2, H2BC13, TIAL1, ELL2, TPPP3, SLC35A3, CADM3, DHX15, EDC3, FUZ, LILRB1, PDCD6IP, BNIP1, DNAJC8, LEPROT, PFN1, HEATR3, SMAD9,
MLYCD, LCP2, DSTNP2, RPL30, ATAD2, ALDOAP2, DARS2, CHRNA6, DHRS12, SH2B1, HSPA8, REPS1, FARS2, TM9SF1, GSTO1, ZNF211, ACADVL, DOCK10, PAAF1, GIMAP6, SLCO5A1, PCYT2, TSC22D4, POLR3F, SNX29P2,
SNX3, ADAM8, KIF11, RAMP3, NHERF4, OR1A1, MAL, BLVRA, CENPA, FRS3, PURA, ACTR6, TAF2, ZSCAN26, KIR3DX1, FBXL2, LMF1, LOC729799, PFDN1, C11orf58, ZFPL1, TOM1, TYRO3, RPL41, XBP1,
LIPA, CBX8, SEL1L, PWP1, DSN1, RPL36AL, PPFIA2, HDAC7, EIF4A3, LIMK1, NIN, ARF3, TSC22D2, MGAT2, CD5, UBE2M, CHMP2A, HCG26, POLR2J2, HMGCL, FBXO40, PPCS, RAB35, TMEM62, RPS27A,
MCRS1, TMCO1, DNA2, VPS52, EIF2S1, NECAB3, ZNF783, APOL6, ARHGAP17, KHDRBS1, ARMC6, PLK1, RNF208, CAMK2G, METRN, CAPN2, PRP4K, ZDHHC14, RNF41, KMT5A, SRSF9, RPS15A, RAB3IL1, FOXL1, SLC25A38,
BMPR1B, RNF126P1, MARCHF5, GMFG, IRAK4, CNPY2, UBXN8, PRPF38B, CRTAM, RHO, GABARAPL2, KCNJ13, STK11, HIF1AN, LRP10, POLR2K, SLC14A2, UBE3B, LARP7, INTS5, FZR1, DNM1, PARP6, TBK1, OXCT2,
URGCP, HAUS5, SAP18, AKAP7, EMC3, OR1D2, KCNA2, UPK2, DNAJA3, RND1, SMUG1, SNRNP40, PDE4D, APBA1, CSNK1G3, ALKBH1, HTR5A, SLC15A1, EIF2B2, USP16, TUBA8, HNF1B, MRPS14, PRDM4, SLC43A1,
RPL22, TNFRSF21, CA14, MORF4L1, TK1, ZNF671, SEM1, PATJ, ZNF410, ATP5IF1, ATG4A, RPS13, SZRD1, GNAS, LDLRAP1, CFAP70, LINC00328, FOXRED2, KIFC1, MAZ, PIGC, HAND1, STMN3, SEPHS1, RPS18,
PLSCR1, CREG1, SIRT4, SLC35A1, CTTN, ERC2-IT1, ORC2, RINT1, PPIA, UGGT1, SCTR, MYCT1, TMEM222, RNF139, LAG3, DUSP4, SBNO2, NUP85, FBXO7, ALG5, TONSL, CRYGB, ARFIP1, TBXAS1, SERPINB9,
DCTN5, CEBPA, CCNB1, RPA2, ANP32CP, MAPRE3, SDHAF1, CNIH1, NPLOC4, SYNRG, POU6F1, COG4, CDC42, GABRB3, PTGES3, COA7, TRH, SRR, PRUNE1, ZBTB14, CFL1, CDC25A, TRMO, GLI1, LMX1B,
RPL39, RPS10, PFDN6, ARL5A, IVD, SKP1, GTF2A1, SRSF2, HSPA14, GLB1L, TFDP1, GREB1L, PBX2, EHMT1, NUP98, ILK, ASMT, ALG12, HUS1, TADA2A, EPCAM, ABCC1, NUDT15, CPNE3, FAM110D,
VAPB, ARRB1, PCIF1, DLX6, ZAP70, PIK3C2G, SPATA2, OGFOD2, DSCC1, ALPL, TBC1D31, GAMT, ATAD2B, CHRD, ASPA, PTGDR, TREH, ANAPC1, RPS29, TCN2, ANTXR1, GRWD1, TMEM109, PRIM1, TREX1
